# CPC014 HA1E 6H-BRD-U31801276-10.0

Organism: Homo sapiens
Source: Enrichr library LINCS L1000 Chem Pert
Set type: genes differentially expressed after treatment with a drug or compound
Resource: https://clue.io/

Up-regulated or higher (87):
SERPINB3, HEMK1, SIKE1, HSPA1L, CCZ1, RFX1, RPL31, DNAJC9, DYNC1LI2, NBR1, CASC3, GORASP2, MAP2K2, NOTCH1, PRX, VIPAS39, POLR3F, SPN, PRL, SQLE, TRIM13, SLC38A6, HTR3A, CACNG5, ASRGL1,
ADH5, DSG2, OLFML2B, PTMA, ERC2, SLC29A1, PTK2B, IGHM, ATP2B1, BNC2, C5, RREB1, CHRNG, PLXNA1, TMEM230, EI24, C2CD5, PLXDC1, RBM15B, RGS5, SRC, ERLIN1, LSM14A, GABBR2, PLSCR2,
DCAF11, IFNGR1, PODXL, CRIM1, CDHR1, ATP2C1, SPPL2B, CDC14B, ELOC, SLC22A1, NCR3, PLP1, SPINK2, RFPL2, SSTR3, MEIS3P1, ECD, JUN, RNASEH2A, SOD2, MT1G, GRID2, ADRA1A, KCND2, MTMR7,
ASAP2, CGREF1, ZRSR2, TBC1D1, ALDH18A1, TANK, SLC30A10, CDK5R1, SNCA, DLGAP4, PLS3, TAF1D

Down-regulated or lower (43):
- ABCA5 (ATP binding cassette subfamily A member 5)
- ABCA6 (ATP binding cassette subfamily A member 6)
- ABCC5 (ATP binding cassette subfamily C member 5)
- ACO2 (aconitase 2)
- AOX1 (aldehyde oxidase 1)
- AQP1 (aquaporin 1 (Colton blood group))
- ASPN (asporin)
- ATF7IP (activating transcription factor 7 interacting protein)
- ATP9A (ATPase phospholipid transporting 9A)
- ATXN7L1 (ataxin 7 like 1)
- B4GALT4 (beta-1,4-galactosyltransferase 4)
- BDH2 (3-hydroxybutyrate dehydrogenase 2)
- CALM1 (calmodulin 1)
- CASP6 (caspase 6)
- CDC42EP4 (CDC42 effector protein 4)
- CDV3 (CDV3 homolog)
- CREBBP (CREB binding lysine acetyltransferase)
- CYP4A11 (cytochrome P450 family 4 subfamily A member 11)
- EN2 (engrailed homeobox 2)
- FAM114A2 (family with sequence similarity 114 member A2)
- FGFR3 (fibroblast growth factor receptor 3)
- FOXG1 (forkhead box G1)
- GINS3 (GINS complex subunit 3)
- GOLGA2 (golgin A2)
- GYG2 (glycogenin 2)
- HLA-DRA (major histocompatibility complex, class II, DR alpha)
- INF2 (inverted formin 2)
- LAMB4 (laminin subunit beta 4)
- LOC644450
- MOG (myelin oligodendrocyte glycoprotein)
- NFIL3 (nuclear factor, interleukin 3 regulated)
- NPRL3 (NPR3 like, GATOR1 complex subunit)
- OPLAH (5-oxoprolinase, ATP-hydrolysing)
- P2RY13 (purinergic receptor P2Y13)
- PLS1 (plastin 1)
- PPP6R1 (protein phosphatase 6 regulatory subunit 1)
- PRPF18 (pre-mRNA processing factor 18)
- PTPN21 (protein tyrosine phosphatase non-receptor type 21)
- RAI14 (retinoic acid induced 14)
- RASGRF1 (Ras protein specific guanine nucleotide releasing factor 1)
- SLC26A1 (solute carrier family 26 member 1)
- SOS2 (SOS Ras/Rho guanine nucleotide exchange factor 2)
- TIMM9 (translocase of inner mitochondrial membrane 9)
